Organism: Homo sapiens
Source: Harmonizome dataset Tahoe Therapeutics Tahoe 100M Perturbation Atlas
Set type: drug perturbation
Association: gene-drug perturbation associations by differential expression of gene following drug perturbation
Measurement: gene expression by RNA-seq

Increased expression (100):
GBE1, ADAMTS6, KCNMA1, MMAB, PRKG1, ARHGAP21, HLA-B, VEGFA, HMGA2, JARID2, DST, GREM1, BNIP3L, PAPPA, REV3L, CDH13, CXCL8, MMP12, NCKAP5, NAV2, HERC4, INHBA, HIPK2, GOLGA4, PITPNC1,
STC2, MDM2, NPTX1, P4HB, B2M, NGLY1, ITPR1, DSCAM, PAG1, PRELID2, DOCK5, KDM4C, SEMA5A, SAMD3, SAMD4A, DNER, APOLD1, ABCA1, ZNF292, ADAMTS12, SPARC, ANKRD11, TNS1, RPS12, FMNL2,
LIMS1, TMF1, STAT3, ASCC3, ATXN1, TGFBI, SP100, MAGI2, ASAP1, AFF3, RABGEF1, LRBA, FRMPD4, MSN, FNIP1, HLA-A, TMEM165, CUX1, ZFC3H1, RNF150, ZNF451, VIM, YEATS2, SUPT3H, INPP4B,
STC1, RSF1, EPS8, ARHGAP10, UGCG, TUT7, RAD51B, ITGA11, P4HA1, GPATCH2L, BBS9, TMSB4X, EIF1, ATP13A3, SRSF11, CEMIP, SEPTIN9, TRIO, MON2, PCBP3, ADAM9, BNC2, INSIG1, DNAAF9, CANX

Decreased expression (100):
GAPDH, FN1, COL6A3, SERPINE1, CD44, EMP1, FNDC3B, PDE3A, ADGRB3, NALF1, ASPH, VCL, SMAD3, ANXA2, LOC112694756, EGFR, ARHGAP24, CALD1, DCBLD2, HSPA5, TFPI, ELL2, TIMP1, ZSWIM6, RAI14,
CAV1, FTL, HDLBP, COL1A2, FRMD4A, PALM2AKAP2, MAP4K4, ITGA2, NDRG1, MARCKS, PLOD2, LAMC1, CCDC102B, CAVIN1, TMSB10, COL4A2, LDHA, DIAPH2, SEPTIN11, DDX5, CLTC, FNDC3A, AHNAK, EXT1, LOX,
PDGFRB, ATP1B3, DKK3, RFX8, ERRFI1, PALLD, RAPGEF2, RRBP1, MYO10, COL4A1, KLF6, PGK1, PDE8A, THBS2, RPLP1, ZEB1, NFKB1, DYNC1H1, ARPC2, EPAS1, PABPC1, PKM, CD59, SPRED2, KLF10,
SEC24D, ITGA5, MBNL1, ZEB2, TM4SF1, EGR1, LOXL2, ITGB1, CPA6, JAG1, SRPK2, ABI3BP, LHFPL2, ATP2B1, PHLDA1, SLIT2, SH3RF1, GLG1, CRIM1, KDM3A, RHOQ, RAB31, ARHGAP31, CAP1, FAT1

Set: Vitamin K4_hTERT-HPNE
Vitamin K4 perturbation in hTERT-HPNE cell line (Tahoe Therapeutics)
